Clindamycin
Homo sapiens, Enrichr library LINCS L1000 Chem Pert Consensus Sigs

Set type: genes differentially expressed after treatment with a drug or compound
Resource: https://maayanlab.cloud/sigcom-lincs/#/Download

Up-regulated or higher (246):
ADA2, ADCY1, ADM, ADRM1, AKR1C1, AKR1C2, AKR1C3, ALDH1A2, ANPEP, ANXA2, AP1S2, APOBEC3B, ARPC1B, AURKB, BID, BIRC5, BNC2, BSG, C3, CA2, CAPG, CAPNS1, CASP2, CCDC22, CCNA2,
CCNE2, CD93, CDC20, CDC25B, CDC34, CDC37, CDKN1C, CENPF, CFD, CHMP6, CHN2, CHST2, CLEC7A, CNR1, COL6A2, CP, CPB1, CPEB1, CRYAB, CST3, CTSH, CYBA, DBN1, DCPS, DGKD,
DHRS3, DIXDC1, DLC1, DNAJA3, DST, EHBP1L1, EIF5A, ENPEP, EPS8, FARSA, FBLN1, FGF13, FNDC3B, FOXM1, GDF15, GDI2, GEM, GINS1, GINS2, GMPR, GNG11, GPC3, GPD1L, GPI, GPRC5B,
GRAMD4, GRB14, GRIA2, GTSE1, GYG1, HEY1, HIC2, HK2, HLA-B, HNRNPL, HSPA4, HSPA8, HSPB8, HSPH1, HUWE1, ID1, IFIT1, IFITM1, IFITM3, IGFBP5, IMPA2, INHBB, KMO, KRT18, KYNU,
LAMA4, LASP1, LEF1, LGALS2, LGALS3, LHFPL2, LMNB1, LPXN, LTF, LY6E, LY86, LYN, LYST, MAF, MAMLD1, MAN1C1, MAN2A1, MAP4K4, MARCKSL1, MB, MBTPS1, MCM2, MCM3, MCM5, MDK,
MGP, MITF, MKI67, MMD, MRPL23, MS4A6A, MX1, MX2, NADK, NAGK, NELL2, NFKB1, NQO1, NREP, NRN1, NSFL1C, NUSAP1, OGDH, PACSIN2, PACSIN3, PARP12, PCLAF, PCNA, PCP4, PDAP1,
PDE4A, PDLIM3, PDLIM4, PER3, PEX11A, PFKFB3, PFKP, PGAM1, PHLDA2, PI4KA, PIK3CA, PKM, PLBD1, PLIN2, PLK1, PLN, POLR2E, POLR2I, POSTN, PPFIBP2, PPP1R1A, PRC1, PRMT1, PSAP, PSMB1,
PSMC3, PSMD14, PTGER3, RACGAP1, RALB, RANBP1, RBM38, RBM47, REEP1, RERE, RETREG1, RNASET2, RNH1, RPS4Y1, RRM1, RRP12, SDC4, SELENOP, SELENOT, SEMA4C, SERPINF1, SLC19A2, SLC24A3, SLC29A1, SLC7A5,
SMYD2, SNRPB, SOX9, SPATS2L, ST14, ST18, ST3GAL5, STC1, STEAP3, SVIL, TBC1D1, TCF25, TENM1, TESK1, TFPI2, TGFB1, TGFBI, TLE2, TMEM158, TMEM259, TMX4, TNC, TNFRSF21, TNFSF10, TNIK,
TPBG, TPX2, TRMT5, TUBB, TUBB2A, TUBB3, TUBB4B, TYMS, UBE2C, UBE2S, USP13, WDR1, WFDC2, YWHAE, ZBED1, ZBTB18, ZFP36L1, ZNF331, ZNF586, ZNF91, ZWINT

Down-regulated or lower (245):
ABLIM1 ADGRL2 ADIRF ALCAM ALDOB ANXA3 AREG ARG1 ARHGAP29 ARMCX2 ASS1 ATP5IF1 ATP6V1G1 BAALC BEX1 BGN BPTF BUB3 C1RL C6 C7 CALML3 CAMLG CAVIN1 CCDC6
CCN1 CCN2 CD52 CD69 CDH11 CDKN1B CDR2L CEACAM8 CEP57 CHAC1 CIAO3 CLC CLCA2 CLDND1 CLIC5 CLINT1 COL4A3 COLEC11 COMP CRIM1 CTSD CTSG CXCL1 CXCL13 CXCL2
CXCL3 CXCL5 CXCL6 CXCL8 CYP1B1 CYP51A1 DAAM1 DDC DDX42 DEFA4 DHRS2 DNAJC6 DSC3 DSG3 DUOX1 DUSP11 DUSP7 EAPP EFNB2 EIF4A2 ELANE ENC1 EREG ERG ERG28
EVPL EXT1 F2R FABP4 FBLN5 FBXO11 FCGR3B FDPS FDXR FERMT1 FGFBP1 FGFR4 FLG FST G0S2 GALNT1 GAS6 GATA6 GJA1 GNAI1 GOLGA8H GPR87 GSTM3 HOPX HP
HSD17B12 HSD17B6 HTRA1 ICAM2 IDI1 IFT20 IKZF1 IL32 INHBA IPO13 IRF6 IRS2 ITGA2B ITGA8 ITGAE JAG1 KLF10 KLF5 KLK10 KLK11 KLK5 KRT1 KRT14 KRT15 KRT16
KRT17 KRT5 KRT6A KRT6B LCK LCN2 LEPR LGALS4 LRRC32 LTA4H LY6H MAOA MEF2C METRN MINK1 MMP10 MMP8 MMRN1 MNAT1 MRPS16 MSLN MT1E MT1X MYB MYH10
MYLK NCAN NDFIP1 NFATC3 NMRK1 NNMT NOTCH1 NPR3 NTRK2 NUP85 OLFM4 OSBPL1A PALLD PAPSS2 PDGFRA PECR PENK PIK3IP1 PLEKHM1 PNRC1 PPBP PPM1B PPP1R13L PPP1R16B PRKCQ
PRR5L PSTPIP2 PTPN13 PTX3 RAB11A RAB11FIP1 RAB13 RABGGTB RAPGEF2 RAPGEF5 RCN2 RDH11 RDH14 RFX5 RGS4 RHOB S100A14 S100A2 S100A7 S100A8 S100A9 SCD SCRG1 SDC1 SDC3
SELPLG SERPINB2 SERPINB4 SERPINB5 SERPINB7 SERPINE2 SFN SIK1 SKP1 SLC1A1 SLPI SMAD2 SNAI2 SPAG16 SPINK2 SPRR1B SRGN TACSTD2 TARP TCEAL9 TCF21 THBS1 THBS2 TIMM22 TM4SF4
TMEM100 TMEM40 TMEM45A TNFAIP3 TOB1 TOX TP63 TRMT61B TSC22D3 TUFT1 UQCRH VPS13A WASHC4 WIF1 XYLT1 YPEL5 ZBED2 ZDHHC11 ZFP36 ZFP36L2
